Midac Neurodevelopmental Neurite Outgrowth GSE131060 3
Mus musculus, Enrichr library RNAseq Automatic GEO Signatures Mouse

Study: GSE131060
Set type: genes differentially expressed between conditions of a GEO RNA-seq study

Up-regulated or higher (250):
2610005L07Rik, 6820431F20Rik, A4galt, Aars1, Abca7, Abcd4, Abcg1, Ablim2, Acrbp, Acss1, Adcy3, Adgrg1, Adgrl1, Adss1, Aga, Ahnak2, Aldh18a1, Aldh1l1, Amfr, Amn1, Ampd3, Ank3, Ano9, Anxa4, Anxa5,
Ap1m2, Apoc1, Aqp3, Arhgap45, Arhgef16, Arhgef2, Arhgef25, Arl6ip5, Arrdc2, Atn1, Atp2a3, Atp6-ps, Azin2, B4galnt3, Bdkrb2, Bhlhe40, Bst2, Btg2, C2cd5, Cadm4, Calu, Caprin2, Ccdc77, Cdcp1, Celsr1,
Cep170b, Cldn4, Cldn7, Cln6, Clstn1, Cmtm4, Colgalt1, Commd3, Copg2, Cpe, Cpne1, Crb3, Crip1, Csnk1e, Cyba, D630045J12Rik, Dcxr, Ddit3, Ddit4, Ddx19b, Dhcr7, Dhrs7, Dsp, Dtx1, Dzip3,
Eif4ebp1, Elmod2, Emc3, Epcam, Epdr1, Epha1, Ephx1, Eps8, Eps8l2, Erbb3, Esrp1, Exoc4, Fads6, Fam234b, Fcho1, Fgg, Fxyd6, Gas6, Gata2, Gcdh, Gfpt1, Ggta1, Gipc1, Gjb5, Glipr2,
GM21962, Gm42669, Golm1, Got1l1, Gpnmb, Gpr19, Gpt2, Gpx2, Gpx6, Grtp1, Gstz1, H1f2, H2bc22, H4c8, H4c9, H6pd, Hebp1, Herpud1, Hgsnat, Hlcs, Hmox1, Hsd3b7, Ifi30, Ildr1, Inpp5d,
Itfg1, Itpr1, Kank1, Kcnn1, Klf15, Krcc1, Lamc2, Ldhb, Limk2, Lpcat3, Lpl, Lrp1, Macroh2a2, Man2a1, Man2b2, Mboat2, Mcam, Mcf2l, Mid1, Mthfd2, Mtmr7, Mvb12a, Myh14, Myo5a, Myo9b,
Naga, Nfu1, Nup210, Nupr1, Padi4, Palm, Palm3, Patj, Patl2, Pcyox1, Pdpn, Pfkfb2, Ggt1, Pgls, Pgpep1, Phlda2, Pik3cd, Piwil2, Pkn1, Pla2g15, Pla2g6, Plec, Plxna1, Polr1a, Ppfia4,
Ppp2r2c, Pramel13, Primpol, Prmt7, Prss8, Ptprs, Pvr, Rab3il1, Rasa3, Rasd2, Retsat, Rgs3, Rhbdd1, Rhbdf2, Rhou, Rimklb, Rnf157, Rnf166, S100a1, S1pr2, Saraf, Scarb1, Sdc4, Setd5, Setd6,
Sh3tc1, Sipa1l2, Slc11a1, Slc12a4, Slc12a7, Slc1a4, Slc1a5, Slc26a11, Slc27a1, Slc38a7, Slc39a4, Slc3a2, Slc44a2, Slc50a1, Slc7a1, Slc7a5, Snai3, Snd1, Snx25, Spg7, Spint2, Stag3, Suclg2, Susd2, Tdrd12,
Tecr, Tex15, Tia1, Tjp3, Tm7sf3, Tmc4, Tmem106b, Tmem161a, Tmem209, Tmem268, Tmem43, Tmt1a, Tmx2, Tnfrsf1b, Tnpo2, Triml2, Tspan15, Tspo2, Ttc7, Twsg1, Txnip, Vwf, Zc3h6, Zfp516, Zfp775

Down-regulated or lower (250):
1700024B05Rik, 2210409E12Rik, A2m, A730049H05Rik, Abtb3, AC152063.15, Acacb, Accsl, Ackr3, Acox3, Adgra3, Ak4, Alcam, Alyref, Ankrd35, Ano1, Aox3, Apex1, Arih2, Atp8b2, BC064078, Bcas3, Bclaf1, Bend3, Bhmt,
Bicral, C77370, Cachd1, Calcoco2, Ccdc43, Ccdc93, Ccnd1, Cdc42ep3, Cdh2, Cdkl4, Cds2, Cfp, Cgnl1, Chd3, Coil, Colec12, Coxfa4l3, Cripto, Ctbp2, Cth, Cxadr, D16Ertd472e, D630039A03Rik, Ddc, Ddx3y,
Ddx46, Dglucy, Dhrs4, Dmgdh, Dnaja1, Dnajb6, Dnajc7, Dner, Dnmt3b, Dnmt3l, Dpysl3, Eif2s3y, Eif4e2, Elf3, Elobl, Enah, Enox1, Epha2, Ephx2, Epop, Erdr1x, Ets2, F2r, Fancm, Fermt1,
Fgf4, Foxd3, Frmd6, Frrs1l, Fst, Fstl1, G3bp2, Gja1, Glrx, Gm13147, Gm15459, Gpr83, Gprc5b, Gsto1, H1f6, H2-M5, H2bc27, H3f4, Heph, Hexim1, Hhip, Hmgn2, Hnrnph1, Hspa5, Hspa8,
Ifitm1, Igf2bp1, Igf2bp2, Ipmk, Itpka, Jam2, Jam3, Jarid2, Jmjd1c, Kdm3a, Khdc3, Khdrbs1, Klhl13, Knop1, Krt42, L1td1, Lamb1, Lars2, Liph, Lrig3, Lrpap1, Lrrc15, Fez1, Meioc, Mfsd1,
Mllt6, Mmp16, Mns1, Mras, Mthfd2l, Mycl, Myef2, Ncam1, Ncoa3, Nf2, Nfib, Ngfr, Nid1, Nkx1-2, Nlrp4f, Noct, Notum, Npr3, Nr0b1, Nr5a2, Nrp2, Nt5e, Ntn1, Nudt4, Nxf3,
Oas1a, Olig2, Id3, Otx2, Pcsk1, Pcyt1b, Pdgfa, Pdgfc, Pdzrn3, Peg10, Phlpp1, Pias2, Pkd1l2, Pla2g4a, Plekhf2, Pnp, Pou3f2, Ppp4r3a, Prrc1, Psme4, Ptbp2, Ptgs2, Rbmxl2, Rcbtb2, Reep1,
Rhpn2, Rims1, Rnd3, Rps6ka6, Saa3, Sall3, Schip1, Sdc2, Sec14l1, Selenoi, Senp3, Septin1, Spic, Sfmbt2, Slc1a1, Slc24a5, Slc49a4, Slc6a15, Slc7a3, Smoc1, Sms, Socs3, Sod2, Sorl1, Sox21,
Spats2l, Srrt, Srsf6, Stard8, Stmn2, Styxl2, Tbx15, Tdrp, Tenm4, Tet2, Tgif1, Tiam2, Ticrr, Timm21, Tle4, Tnfrsf19, Tpbg, Trmt44, Trpc6, Trpm1, Ttn, Tubb4b, Twf1, Tyw3, Uba1y,
Ubd, Ugdh, Umps, Unc13b, Upp1, Uty, Vangl1, Vim, Wdr1, Wdr45, Wipi2, Yes1, Zbtb44, Zdbf2, Zfp141, Zfp26, Zfp296, Zfp518b, Zfp57, Zfp981, Zfp985, Zfp986, Zfy1, Zic3, Zmym1
